Gene list: LGR6 knockdown 96h HT29
Species: Homo sapiens
Database: Enrichr library L1000 Kinase and GPCR Perturbations
Set type: genes differentially expressed after knockdown, knockout, mutation or overexpression of the named gene
Resource: https://clue.io/

Up-regulated or higher (300):
ACTMAP, EIF3H, BAIAP3, BCAM, SLC9A5, NSFL1C, PLA2G6, B4GALT7, GALK1, NDUFAF1, RBM34, TAPBP, TCF20, GAPDH, ZSWIM1, GALR1, PPFIBP2, GGT5, IFT56, RPS8, GFER, KIAA0087, NUP37, TAF4, HARS2,
TCOF1, GGPS1, C3orf36, FOXD2, RABEP2, SLC6A5, EXOSC5, LRTM1, HK3, TAF9, MADD, TBC1D12, SPTBN1, ASTE1, SEMA7A, AGBL2, SMYD5, TTC12, ORM1, ITPR2, ZNF225, ZNF460, PKP3, MOB3B, BBOF1,
CAB39L, ZNF277, A4GNT, MYO1C, TWNK, LOC145678, ZW10, IQCH, DIABLO, GALR3, AGER, GAST, C1orf35, LCOR, SNAPC4, GNAO1, CRYBB2P1, FAM163A, CYRIB, CNTNAP3B, PPEF2, PPARA, DVL2, NPAS2, C14orf93,
AVPI1, HBS1L, CRYBG2, MRPL48, CD3G, ENO1, SATB2, PLEKHA2, FAM174B, SERPINA4, ST3GAL5, EBNA1BP2, MEPE, DRC3, IFT20, PAX1, IRAK1, SIGMAR1, GAN, CHGA, CARD9, RPL7A, FGF22, MAP2K5, WDCP,
RORA, KLRC3, RINT1, CA8, SNIP1, THOC1, C6orf15, GUCY2C, SLC2A4, CEP250, KCND1, LZTS1, NACA4P, RPA2, PPP4R4, CLK2, SHARPIN, HRH2, CYBC1, DUS2, CACTIN, DNAI1, RDH14, HEXA, MPI,
DLEC1, UBTF, ACAT1, PKIG, GPR20, EDA, FAM131B, DKK2, BRD4, EPS8L3, MSH3, RPS20, NYX, NHERF4, TEAD4, KRT9, SH2D3C, RGS3, MARCHF3, SPMAP2, RPGR, RITA1, SLC10A1, HES2, LOC100130741,
USP47, CORIN, KLRC4, TRPV1, XYLB, LRRC23, KCNG2, AFM, FAM168B, GPT, PCGF1, DMP1, ATP7A, RNF121, SGSM3, SEMA4F, HEPH, CHTOP, ADPRH, NDUFA10, IL9, IL5RA, ZNF335, MYCL, TNKS2,
PSME2, GALT, ADRA2B, USP46, EPHA5, SLC25A1, P3H1, VPS11, PRPF3, KIN, COA3, SLC16A10, REXO4, GOLIM4, KHNYN, GNAT3, ZNHIT2, ZSCAN32, ABHD18, IKZF1, ZFAND6, MED27, MRM1, DNAH6, ADCY9,
BTNL3, CCDC33, SOX30, ARL3, MC2R, LRRC37BP1, C10orf88, HIVEP1, MMP26, TRIT1, RPS16, BRMS1, MAP2, S100G, KRTAP5-9, DHX34, ACYP1, GMPPA, VAMP8, TPSG1, ZZEF1, AVIL, CCDC22, CELSR3, ACTR5,
CCDC134, GPR31, DDX23, KRT16, FOXJ1, PRO2012, PHACTR4, SCAPER, RPS15, XKR8, TRGV5, LY9, C8B, POLR2I, NEIL1, ZNF287, PCSK2, SYK, RPS2, CXCR1, MAPKAPK5-AS1, GADD45GIP1, SOAT2, GAD1, MAST2,
SHH, KLRK1, CIITA, U2AF1, GRIP1, PIN4, GNB1L, ZSCAN9, FLJ20712, TUBG2, LMCD1, TKFC, RXRG, SERPIND1, NDUFA7, LECT2, MYG1, PARN, PFKL, GPNMB, THUMPD2, CNNM4, CUL5, FAIM2, PAOX,
IL19, CFAP45, CDH17, OSBPL2, NR2C1, VPS50, NUDT13, RPL4, RBM26, KIR3DL3, KDM4B, FGF21, SIRT3, STUB1, HACL2, PDE1B, INPPL1, SUSD5, SRSF11, SULT2A1, OR3A2, CDCP1, PPP6R2, ASTN1, REG1B

Down-regulated or lower (300):
ABCB6, ABO, ACTR8, ADAMTSL2, ADCY6, ADIPOR2, ADRA1A, ADRA2C, ADRB1, ADRM1, AGFG1, ALDOAP2, ALG8, ANKEF1, ANKRD34C, AQR, ARHGAP45, ARHGEF3, ARHGEF5, ATF5, ATP5PF, AVL9, B4GALT6, BABAM1, BACE1,
BET1L, BFSP1, BORA, C8A, CABP2, CACNB4, CALU, CCDC25, CCN1, CD180, CD209, CD58, CDC5L, CDCA3, CENPN, CENPO, CFAP74, CFP, CGRRF1, CHD3, CHD9, CHRD, CLCN1, CLCN7, CLEC4M,
CLTC, COPA, COPS7B, COXFA4, CRYGC, CSF2RA, CSNK1G1, CSNK2A1, CTDP1, CTDSP2, CTNNA3, CYB561, CYB5R4, CYTH3, DCLRE1B, DDO, DEAF1, DENND4B, DERA, DLK2, DMXL1, DPP8, DTL, DUSP3, DUX4L8,
E2F6, ELK4, ELP5, ERC2-IT1, ERLIN2, ESYT1, ETV3, EVI5, EXTL2, FAABTP, FBXO28, FGF7, FIRRM, FOXL1, FTCD, FUBP3, GABPB1-IT1, GABRA6, GABRD, GBX2, GFOD3P, GGA2, GLIPR1, GNAI3, GNPDA1,
GPR68, GRAP2, GRIN2B, GRIN2C, GRK1, GRK3, GYPE, H2AX, H2AZ1, H2BC11, H2BC15, HADH, HCFC1, HEXIM1, HGH1, HIP1, HIPK3, HNRNPH1, HS2ST1, HSD17B10, ICAM1, ICMT, IFNA17, IFT22, IGF2-AS,
IL15, IL3, IMPG2, INPP5E, IPO4, IREB2, IRS4, JPT2, KCNIP2, KCNK10, KDM4D, KIF11, KIF2C, KIFC3, KLHL1, KRT35, KRT84, KSR1, LAMB1, LAMB2, LAPTM4A, LHFPL6, LOC100128640, LOC100130331, LOC100288594,
LRRC14, LTA, LY6G6D, MAD2L1, MADCAM1, MAP3K12, MARCKS, MAST4, MBTPS2, MCPH1, MDM2, METTL4, MEX3D, MFGE8, MRM2, MRPL44, MRS2, MTDH, MTMR4, MTMR9, MTNAP1, MYL12A, NAGLU, NBN, NDFIP1,
NDUFV2, NEDD4L, NGFR, NHLRC2, NR2F6, NSD2, NUP160, OLAH, OSGEP, OSGIN2, OTOF, PBRM1, PCDHA2, PCDHA5, PCDHB3, PCLO, PDGFB, PDPR, PEX5, PFAS, PHF20, PHLDB1, PI4KB, PLCD1, PLEC,
PLOD2, PNLIP, POLR2J4, POLR2L, POPDC2, PPFIA4, PPIA, PPP1R26, PPP2CB, PRCP, PRDM12, PRKN, PRODH2, PSEN2, PTGER3, RAB11FIP3, RAB27B, RAB32, RAP2B, RFXAP, RGS16, RGS9, RHEB, RIPOR1, RNF8,
RPL19, RPS2P45, RPS3, RRN3, RUBCN, SCAMP1, SCAND2P, SEMG2, SERTAD2, SFI1, SGK2, SGSH, SLC12A4, SLC22A6, SLC26A4, SLC35B1, SLC39A6, SLC61A1, SLC66A3, SLC7A10, SMAD6, SMYD2, SNHG20, SNPH, SOX14,
SPATA31C2, SPR, SREK1IP1, STK25, STRAP, STX3, SUZ12, SYN2, TAF7L, TBC1D29P, TCP10L3, TECPR2, TEDAR, TEX10, TFDP3, TFPI2, TGOLN2, TLR6, TM2D1, TM7SF3, TMCC1, TMEM115, TMEM151B, TMEM50A, TNFRSF9,
TONSL, TRAF3, TRIM17, UBE2I, UBE2W, USP11, USP49, VCPIP1, VPS4B, VSX1, WNT4, YAF2, YARS2, YES1, YIPF5, ZBTB6, ZFP37, ZKSCAN5, ZMYM4, ZNF318, ZNF556, ZNF587, ZNF79, ZNRF4, ZPR1P1
